# CPC008 PC3 6H-vu0418939-2-10.0

Organism: Homo sapiens
Source: Enrichr library LINCS L1000 Chem Pert
Set type: genes differentially expressed after treatment with a drug or compound
Resource: https://clue.io/

Up-regulated or higher (32):
- DCAF10 (DDB1 and CUL4 associated factor 10)
- TLCD3A (TLC domain containing 3A)
- ASRGL1 (asparaginase and isoaspartyl peptidase 1)
- GRN (granulin precursor)
- APOE (apolipoprotein E)
- SNCA (synuclein alpha)
- UBQLN2 (ubiquilin 2)
- PRCP (prolylcarboxypeptidase)
- KIF5C (kinesin family member 5C)
- FOXC2 (forkhead box C2)
- PAX4 (paired box 4)
- JPT2 (Jupiter microtubule associated homolog 2)
- COL8A2 (collagen type VIII alpha 2 chain)
- NFATC3 (nuclear factor of activated T cells 3)
- CEP76 (centrosomal protein 76)
- TRIM13 (tripartite motif containing 13)
- FAIM (Fas apoptotic inhibitory molecule)
- CCL25 (C-C motif chemokine ligand 25)
- HSD17B11 (hydroxysteroid 17-beta dehydrogenase 11)
- CDC25B (cell division cycle 25B)
- AURKA (aurora kinase A)
- ADH5 (alcohol dehydrogenase 5 (class III), chi polypeptide)
- UBE2C (ubiquitin conjugating enzyme E2 C)
- ERLIN1 (ER lipid raft associated 1)
- CYP2W1 (cytochrome P450 family 2 subfamily W member 1)
- ADARB1 (adenosine deaminase RNA specific B1)
- ALDH1A3 (aldehyde dehydrogenase 1 family member A3)
- CDH3 (cadherin 3)
- RAP1GAP (RAP1 GTPase activating protein)
- SLC27A3 (solute carrier family 27 member 3)
- ABCA4 (ATP binding cassette subfamily A member 4)
- AP2S1 (adaptor related protein complex 2 subunit sigma 1)

Down-regulated or lower (5):
- AFF1 (ALF transcription elongation factor 1)
- BABAM2 (BRISC and BRCA1 A complex member 2)
- DDX19A (DEAD-box helicase 19A)
- GHRHR (growth hormone releasing hormone receptor)
- MARCKS (myristoylated alanine rich protein kinase C substrate)
